Gene set: NME7
Species: Homo sapiens
Database: Harmonizome dataset LINCS L1000 CMAP CRISPR Knockout Consensus Signatures
Description: NME/NM23 family member 7.  (NCBI Entrez Gene Database, 29922)
Link: https://ncbi.nlm.nih.gov/gene/29922
Set type: gene perturbation
Association: gene-gene associations by differential expression of gene A following perturbation of gene B
Measurement: gene expression by L1000 assay

Increased expression (249):
RPS4Y1 CA2 RTN2 LTF GATM TMEM176B EIF1AY AZGP1 ACKR3 SOX9 SAT1 F13A1 ABAT TFF1 EGR1 MAFB KDM5D IFI27 MX1 KLF4 CFB CDKN1A ATF3 OLFML2B SPATS2L
SERPINB5 IFIT1 MAP4K4 CRYAB AREG ACP5 GLUL GPM6B TUBB2A DACH1 PHLDA1 BIRC3 S100A9 LGALS4 COL14A1 IRF7 PLVAP AOC1 DDIT3 HMGA1 STC2 ALDOB TSPAN8 PLIN2 IFI44L
HSPA1A CHAC1 TMEM176A H2AC6 CCL4 ADAMTS5 IL17RB HMOX1 H1-0 AGT ENPP2 BTG1 ARAP2 CREM IL1RN KYNU RGCC EGR3 PLPP3 POLR2D CD99 HSPA6 CDC42 RAD23B PMAIP1
MMP3 IFI6 LAMP3 THBS4 CCNG2 MAF CXCL1 AQP1 CSGALNACT1 ANK2 G0S2 CXCL8 SCD5 ELL2 GPRC5B FA2H PCSK5 JPT1 TBX3 DCN SELENOP IFIT3 COL15A1 APOLD1 RASIP1
REG1A CLEC3B PLA2G2A IFI30 CD93 MCL1 ANPEP PLBD1 COX7A1 HSPB8 ETS1 ATP6V1C1 NMU MAN1C1 GPR183 CRK DDX3Y ASS1 SERPINF1 KCNJ2 RNF167 EIF5 CXCL14 ISG20 PCDH17
H1-2 FBLN1 NES GABARAPL1 SOBP RNASE6 ECHDC3 SLC25A46 PSAP NTRK2 TPPP3 NGRN CEBPG PGGHG TNNT1 REEP1 CHIC2 CCNB1IP1 GM2A WAC GSN C1orf115 CXCL3 PLAU IL6
PI3 FMOD RAB8B H2BC5 FOSB IFI44 MCOLN1 PLXDC1 VWF LYPD3 LEF1 CANT1 TTN OPHN1 GAL CCP110 DDX10 RYBP KLF6 TNNI1 PTGER4 MYL11 TNNC2 COBL GNA13
H2BC12 CHN1 GJA1 FRS2 CDH5 SERPINB2 DNAJC1 H2AC8 UGT2B28 RND1 IRF8 TUBB2B TACSTD2 S100A7 HBP1 CERS6 HTATIP2 MCUR1 PGD AKR1B10 MYL1 EGR2 FHL1 RSAD2 PCOLCE
BIN1 TFDP2 MID1IP1 SERPING1 NCOA4 EFNA1 TSPAN1 NR4A1 SORD CYTIP NFE2L1 PDE4B CSRP2 HAT1 PDLIM4 SNCAIP SOCS1 MRPS30 SLC3A2 ALDH1A2 SPRR2B ACTA1 ARPP19 RRAGC MYBPC1
TMT1A PTPRN2 MARCKS USP18 CDH1 HSPB1 FOSL2 PYGM SYNM GLRX S100A14 CFD XPO7 KLHL41 TPBG S100A8 CD209 PDE1A VNN1 ISLR ARG1 CHN2 HEY1 FXR1

Decreased expression (249):
XIC, AMIGO2, SLC26A2, MUC16, EMX2, ACSL5, RGS4, LAPTM4B, FAM3C, MAGEA3, MSLN, NVL, SORL1, PRKCA, DPYD, WT1, DKK1, MICAL2, GALNT10, SMC1A, SCGB2A1, SLC34A2, BPIFA1, PAPSS2, MBOAT7,
MYH10, FOLR1, SYT1, ALCAM, NNMT, GOLGA8A, HPGD, CRISP3, ESR1, NOTCH2NLA, PLEKHM1, SCGB1A1, SNAP25, E2F2, TMX4, POLE2, CP, SLC35F2, VTCN1, PLS1, PTK2, PRG2, SEMA3C, LDOC1, PNMA2,
ATP2B4, PHTF2, LTA4H, MYBL1, ITGA3, SLC39A8, G3BP1, KRT7, DPY19L1, UGT2B17, CXCL9, C3, SFTPD, TMEM106B, SLC75A1, ENC1, PLXNA1, RAB11FIP2, CYP4B1, NEDD9, ENO2, VPS13C, GSAP, MAGEA12, RPL10,
PAEP, QPCT, BLTP2, USP7, NUP133, MMP7, CHIT1, SRI, FLOT2, KRT18, SYNE2, RAB15, HS2ST1, ADORA2B, LPCAT1, WFDC2, HMGB3, FBXO5, TNS3, UXT, TRIM2, ICMT, DPYSL2, PIEZO1, YTHDC2,
TIPRL, FASN, BDNF, MAOB, CLDN10, LBH, TIMM22, GNAS, TSPYL4, RXYLT1, PPFIBP1, NBEAL2, STEAP3, MUC5B, FZD6, ZNF185, COMT, IGLL1, TARDBP, SHCBP1, PPP3CA, SLC20A1, PURA, HSD17B11, ADAM28,
OSBPL3, P4HA1, ELF5, NEK7, DOK5, BCAT1, NFE2L2, IKBKE, PIN1, ZNF512B, NFAT5, PLSCR3, CDK13, RBL1, FGG, OXTR, CREB3L2, KCNN4, KRAS, ADARB1, CDK14, SIK1, ABCC4, ZNF580, TMA16,
GRWD1, TAGLN, DDHD2, ANKRD1, LTBP2, MFAP5, MINPP1, ZNF395, TNFRSF17, LMNB2, NT5E, DGKZ, PPP1CB, KIF11, ST3GAL6, KCNK12, LSS, ATP11A, SLPI, NPTX2, SH3BGRL, CERK, CSF2RB, UPK1A, C4BPA,
PAFAH1B1, CDH2, BICD1, HACD2, OBSL1, VPS13A, AHNAK2, TOR1AIP1, PIAS3, C1RL, DCAF16, IARS2, RNASEH2B, CALD1, PKD2, AKR7A2, DUSP22, TSPAN12, FBXO28, MOAP1, GINS1, TRIB2, RLIG1, NOTCH2, CCNE2,
SEL1L3, COPS7A, SHB, FAM13B, NPAS2, PRKD3, PANK3, PIGN, ANGEL2, FUBP1, PGM1, PEG10, MEIS1, BAD, TRAF5, ILK, CRELD2, MED14, GALNT11, NHLRC2, TBCB, ALPP, SDC1, RAB22A, BCLAF1,
COL4A5, GRHPR, FAT2, PXDN, MAGED1, LARS1, CRIM1, DZIP1, INSIG1, PCMTD2, SLC5A6, ACP6, TCEAL1, GINS3, FANCL, CAD, CTAG2, KLF3-AS1, MB, WDR77, PLN, MPZL2, SNHG3, TPI1
